Gene list: CPC004 HCC515 24H-alclometazone dipropionate-10.0
Species: Homo sapiens
Database: Enrichr library LINCS L1000 Chem Pert
Set type: genes differentially expressed after treatment with a drug or compound
Resource: https://clue.io/

Up-regulated or higher (79):
- ABHD2 (abhydrolase domain containing 2, acylglycerol lipase)
- ACAA2 (acetyl-CoA acyltransferase 2)
- ADCY9 (adenylate cyclase 9)
- ADRA1A (adrenoceptor alpha 1A)
- ADRA2A (adrenoceptor alpha 2A)
- ADRA2B (adrenoceptor alpha 2B)
- AGO2 (argonaute RISC catalytic component 2)
- ANPEP (alanyl aminopeptidase, membrane)
- ANXA7 (annexin A7)
- APEH (acylaminoacyl-peptide hydrolase)
- APMAP (adipocyte plasma membrane associated protein)
- APOBEC3A (apolipoprotein B mRNA editing enzyme catalytic subunit 3A)
- APOC4 (apolipoprotein C4)
- ARFIP1 (ARF interacting protein 1)
- ASGR2 (asialoglycoprotein receptor 2)
- ASH1L (ASH1 like histone lysine methyltransferase)
- ATP2B1 (ATPase plasma membrane Ca2+ transporting 1)
- ATP5PF (ATP synthase peripheral stalk subunit F6)
- ATXN10 (ataxin 10)
- BBS4 (Bardet-Biedl syndrome 4)
- BRCA2 (BRCA2 DNA repair associated)
- BTBD2 (BTB domain containing 2)
- BTF3P11 (basic transcription factor 3 pseudogene 11)
- BUB1 (BUB1 mitotic checkpoint serine/threonine kinase)
- CACNB1 (calcium voltage-gated channel auxiliary subunit beta 1)
- CDC14B (cell division cycle 14B)
- CERS4 (ceramide synthase 4)
- CLCNKB (chloride voltage-gated channel Kb)
- CLSTN3 (calsyntenin 3)
- CNOT3 (CCR4-NOT transcription complex subunit 3)
- CNOT8 (CCR4-NOT transcription complex subunit 8)
- CTRB2 (chymotrypsinogen B2)
- CYP1A2 (cytochrome P450 family 1 subfamily A member 2)
- CYTH1 (cytohesin 1)
- DNAJA2 (DnaJ heat shock protein family (Hsp40) member A2)
- EHD2 (EH domain containing 2)
- ENPP1 (ectonucleotide pyrophosphatase/phosphodiesterase 1)
- EPS15 (epidermal growth factor receptor pathway substrate 15)
- EPS8L1 (EPS8 signaling adaptor L1)
- ETF1 (eukaryotic translation termination factor 1)
- FBLN2 (fibulin 2)
- FRMPD1 (FERM and PDZ domain containing 1)
- GTF2H2B (general transcription factor IIH subunit 2B (pseudogene))
- HLA-DRA (major histocompatibility complex, class II, DR alpha)
- HTR5A (5-hydroxytryptamine receptor 5A)
- IFI44L (interferon induced protein 44 like)
- IFNA2 (interferon alpha 2)
- IFRD2 (interferon related developmental regulator 2)
- IKZF1 (IKAROS family zinc finger 1)
- IL16 (interleukin 16)
- INF2 (inverted formin 2)
- ING1 (inhibitor of growth family member 1)
- IQSEC3 (IQ motif and Sec7 domain ArfGEF 3)
- ITGA8 (integrin subunit alpha 8)
- ITGB3 (integrin subunit beta 3)
- KAT7 (lysine acetyltransferase 7)
- KDM3A (lysine demethylase 3A)
- LAP3 (leucine aminopeptidase 3)
- LGI1 (leucine rich glioma inactivated 1)
- MAPKBP1 (mitogen-activated protein kinase binding protein 1)
- MOG (myelin oligodendrocyte glycoprotein)
- NEU2 (neuraminidase 2)
- NPBWR2 (neuropeptides B and W receptor 2)
- NPM1 (nucleophosmin 1)
- NR2F6 (nuclear receptor subfamily 2 group F member 6)
- PMP22 (peripheral myelin protein 22)
- PMPCA (peptidase, mitochondrial processing subunit alpha)
- PNLIPRP2 (pancreatic lipase related protein 2 (gene/pseudogene))
- PRY (PTPN13 like Y-linked)
- RARB (retinoic acid receptor beta)
- SNRPD3 (small nuclear ribonucleoprotein D3 polypeptide)
- ST3GAL6 (ST3 beta-galactoside alpha-2,3-sialyltransferase 6)
- STUM (stum, mechanosensory transduction mediator homolog)
- SYNRG (synergin gamma)
- TBC1D1 (TBC1 domain family member 1)
- TMEM132A (transmembrane protein 132A)
- TMEM230 (transmembrane protein 230)
- TRIM13 (tripartite motif containing 13)
- WIPF2 (WAS/WASL interacting protein family member 2)

Down-regulated or lower (65):
ACRV1, ACYP2, ADAM23, ADCY2, ADCY3, AKAP13, AMACR, ANXA11, ATP6V1D, ATP9A, ATXN1, ATXN7L1, BICD2, BOP1, CA14, CACYBP, CALU, CALY, CARMIL1, CDC42EP1, CEBPB, CLOCK, CMAS, CORO1A, CPNE6,
CRB1, CREM, DAXX, DIAPH2-AS1, DOP1A, DPYD, DRAM1, DTNA, DTX2, EHD3, EPB41L1, FOLH1, GAPDH, GDI2, GFER, GPRASP3, HAVCR1, HHEX, ITGB3BP, ITGB5, JAG1, MYC, NQO1, NR3C1, NTRK2,
PCMT1, PIGB, PPWD1, PSMB10, SATB1, SH3BP5, SLC37A4, SNHG20, SPDL1, TCERG1, TFAP2A, TMEM97, TSPAN3, USP19, XBP1
